# CPC006 HT29 6H-BRD-K00317371-10.0

Organism: Homo sapiens
Source: Enrichr library LINCS L1000 Chem Pert
Set type: genes differentially expressed after treatment with a drug or compound
Resource: https://clue.io/

Up-regulated or higher (23):
DLEC1, AASS, ALDOB, ENPP1, HLTF, CDK10, FN1, CDC14B, C6orf62, CD81, ZNF862, ABCA1, ANKRD12, IGFBP1, CASKIN2, ATG9A, MBNL2, EP300, CEP97, CLN3, NR2E3, ADH5, PTK2B

Down-regulated or lower (6):
MPP3, DEFB1, HNF4A, ABR, NUDT7, MYO10
